# Proglumide_NCI-H2347

Organism: Homo sapiens
Source: Harmonizome dataset Tahoe Therapeutics Tahoe 100M Perturbation Atlas
Set type: drug perturbation
Association: gene-drug perturbation associations by differential expression of gene following drug perturbation
Measurement: gene expression by RNA-seq

Proglumide perturbation in NCI-H2347 cell line (Tahoe Therapeutics)

Increased expression (100):
- FTL (ferritin light chain)
- HMGA1 (high mobility group AT-hook 1)
- POTEF (POTE ankyrin domain family member F)
- RPS12 (ribosomal protein S12)
- RPLP2 (ribosomal protein lateral stalk subunit P2)
- MT2A (metallothionein 2A)
- RPS23 (ribosomal protein S23)
- G0S2 (G0/G1 switch 2)
- RPS13 (ribosomal protein S13)
- RPL21 (ribosomal protein L21)
- RPS8 (ribosomal protein S8)
- RPS6 (ribosomal protein S6)
- RPS19 (ribosomal protein S19)
- UBA6 (ubiquitin like modifier activating enzyme 6)
- GPX4 (glutathione peroxidase 4)
- RNF145 (ring finger protein 145)
- ISG15 (ISG15 ubiquitin like modifier)
- NPM1 (nucleophosmin 1)
- RPS29 (ribosomal protein S29)
- PCBP2 (poly(rC) binding protein 2)
- RPL12 (ribosomal protein L12)
- PTMA (prothymosin alpha)
- RPS27 (ribosomal protein S27)
- LRRFIP2 (LRR binding FLII interacting protein 2)
- ZFP36L1 (ZFP36 like 1 zinc finger CCCH-type)
- RPL9 (ribosomal protein L9)
- TMSB10 (thymosin beta 10)
- FTH1 (ferritin heavy chain 1)
- RPL18 (ribosomal protein L18)
- COX7C (cytochrome c oxidase subunit 7C)
- EEF1G (eukaryotic translation elongation factor 1 gamma)
- UQCRB (ubiquinol-cytochrome c reductase binding protein)
- RPL5 (ribosomal protein L5)
- CAPZA1 (capping actin protein of muscle Z-line subunit alpha 1)
- MDK (midkine)
- PSMA7 (proteasome 20S subunit alpha 7)
- VEZT (vezatin, adherens junctions transmembrane protein)
- MSN (moesin)
- RPL17-C18orf32 (RPL17-C18orf32 readthrough)
- TMEM167A (transmembrane protein 167A)
- USP3 (ubiquitin specific peptidase 3)
- RPL28 (ribosomal protein L28)
- RPL37 (ribosomal protein L37)
- RPS15 (ribosomal protein S15)
- S100A9 (S100 calcium binding protein A9)
- TFG (trafficking from ER to golgi regulator)
- NUP54 (nucleoporin 54)
- RPL35A (ribosomal protein L35a)
- PSME2 (proteasome activator subunit 2)
- MEF2A (myocyte enhancer factor 2A)
- FOSL1 (FOS like 1, AP-1 transcription factor subunit)
- RPL27 (ribosomal protein L27)
- MAP4K5 (mitogen-activated protein kinase kinase kinase kinase 5)
- G2E3 (G2/M-phase specific E3 ubiquitin protein ligase)
- SESN2 (sestrin 2)
- ROMO1 (reactive oxygen species modulator 1)
- S100A6 (S100 calcium binding protein A6)
- RPS25 (ribosomal protein S25)
- LDHB (lactate dehydrogenase B)
- RPS10 (ribosomal protein S10)
- CD24 (CD24 molecule)
- KCTD3 (potassium channel tetramerization domain containing 3)
- COX7A2 (cytochrome c oxidase subunit 7A2)
- GSTP1 (glutathione S-transferase pi 1)
- WDR43 (WD repeat domain 43)
- NDUFB9 (NADH:ubiquinone oxidoreductase subunit B9)
- CCNL1 (cyclin L1)
- RHOF (ras homolog family member F, filopodia associated)
- RCOR1 (REST corepressor 1)
- OCIAD2 (OCIA domain containing 2)
- RPS11 (ribosomal protein S11)
- RIPK2 (receptor interacting serine/threonine kinase 2)
- RELCH (RAB11 binding and LisH domain, coiled-coil and HEAT repeat containing)
- SELENOT (selenoprotein T)
- RPL35 (ribosomal protein L35)
- MYL12B (myosin light chain 12B)
- PML (PML nuclear body scaffold)
- FBXL5 (F-box and leucine rich repeat protein 5)
- MMADHC (metabolism of cobalamin associated D)
- COXFA4 (cytochrome c oxidase associated subunit FA4)
- YY1AP1 (YY1 associated protein 1)
- ZFP36 (ZFP36 zinc finger CCCH-type)
- RPL36 (ribosomal protein L36)
- ANP32B (acidic nuclear phosphoprotein 32 family member B)
- H1-4 (H1.4 linker histone, cluster member)
- ATP13A3 (ATPase 13A3)
- PLAUR (plasminogen activator, urokinase receptor)
- FXR1 (FMR1 autosomal homolog 1)
- B2M (beta-2-microglobulin)
- PTBP2 (polypyrimidine tract binding protein 2)
- ATP11B (ATPase phospholipid transporting 11B (putative))
- DNAJC7 (DnaJ heat shock protein family (Hsp40) member C7)
- ZMIZ2 (zinc finger MIZ-type containing 2)
- VPS72 (vacuolar protein sorting 72 homolog)
- FKBP1A (FKBP prolyl isomerase 1A)
- POLR2B (RNA polymerase II subunit B)
- TMA7 (translation machinery associated 7 homolog)
- COL1A1 (collagen type I alpha 1 chain)
- CYB5R3 (cytochrome b5 reductase 3)
- COX6A1 (cytochrome c oxidase subunit 6A1)

Decreased expression (100):
HSP90B1 HSPA5 LMO7 ITGA2 LIMCH1 GAPDH EFNA5 SAMD4A ACTG1 ZSWIM6 NDRG1 ERBIN CANX ALCAM EXT1 IGFBP3 APLP2 TRIO DSCAM ANXA2 PGK1 TSC22D2 GRB10 CD55 YWHAZ
UBC ASPH CD2AP LPP TMSB4X SEC31A MYOF PLOD2 ABL2 PABPC1 ERRFI1 ATP1B1 PTK2 ERO1A KDM3A MAP4 LDHA PARD3 WSB1 ARID4B DCBLD2 CSNK1A1 TM4SF1 AFF4 TPM4
GPBP1 GNAS OCLN ARF1 FNIP1 KDM2A STAT1 LAMC2 LOC112694756 ARIH1 RBM39 RRBP1 SH3KBP1 ARL6IP1 EZR HMGB2 FN1 SLC5A3 RAB7A CCND1 FAM13A PKM NR3C1 PARP14 SMURF1
ARHGAP5 COPA ELL2 DYNC1H1 IGF2BP2 HSP90AB1 SOX4 PICALM TEAD1 RAD21 WWTR1 IFRD1 COPB2 AHNAK MYO1E HNRNPC CEP350 NAV2 PLEC OSMR MYO6 AGO2 EPCAM COPB1 ATP11A
